Organism: Homo sapiens
Source: Enrichr library RNAseq Automatic GEO Signatures Human
Set type: genes differentially expressed between conditions of a GEO RNA-seq study

Up-regulated or higher (250):
DCUN1D3 MEIKIN UQCRFS1 KGD4 SPINK4 APLF TMEM267 ZNF652 ADNP2 CFAP210 CHMP5 GP1BB KDELR2 RPL7L1P5 AGL TMEM100 RPL9P8 CCDC34 PGBD3 NFS1 JAGN1 CTC-359D24.3 PHTF1 TTC4 UBE2W
SLX4IP ARMCX7P TSPYL1 NME1 RP11-79D8.2 ABCC5 RP11-1275J23.3 CFC1B AC009022.1 NBDY GJD2 SPMIP2 NRF1 CYP2T3P DRC2 CTD-2062F14.2 PARD6B COPZ1 GAN RP11-152F13.10 FGF23 NPHP1 PDCL3 RAB33B RP11-566K11.2
UQCRH VMA21 IGLV1-41 MEIS1 AL513523.2 RPS3AP6 NPM1P40 AC092651.1 NBPF14 PDCL ATF1 ACTC1 LMAN2L CH17-264B6.3 ARK2N KANSL3 ADCY10P1 TOP6BL UBR2 ZNF211 ARL6IP6 MLF1 METTL25 HSPE1P3 SPTSSA
PRRG3 ADAM20 PIP5K1A AL513412.1 MC2R RP11-655M14.14 DDX6 RP11-423H2.1 LOC102724594 LIN7C HNRNPCP2 AC009950.1 AC006509.7 DCP2 FOLH1B KRT17P5 AC023283.1 RBM4B NBPF9 C1orf216 JAG1 RP11-93O17.2 H3-3A RBM22P2 LRRC17
HNRNPH3 PLEKHF2 EEF1A1P5 CTC-360G5.8 POC5 PSMC1P1 WDR89 NDUFB5 WFDC3 FANCF SRSF9 KRT10-AS1 RP11-113I24.1 C1D LLNLF-173C4.2 PDHX NDUFA9 LRP2 RSPH14 H2AZ2 OTUD7B RAB41 ETNK1 RNFT2 NEUROD1
MKRN9P AL513523.1 POU2AF1 NBPF10 HARS2 DMRT1 HSFY2 TCEAL9 ALDH8A1 RBX1 NABP1 HMGN5 TOR1AIP2 TAS2R14 CDK2 COXFA4 DDX47 ZNF8 ACYP1 NBPF2P MTRNR2L4 SLC20A1 CIPC GPBP1L1 CSTF2T
SMIM30 RP11-392E22.9 PRG4 TRAPPC4 RP11-478C6.6 RP11-403F21.4 SDE2 CHRAC1 MTCO2P22 RP11-168A11.4 SOX11 RP11-475I24.1 EZH2 ATXN7L3B RP11-38O23.4 OR7E125P TNFSF13B CIMIP2B EXT2 SGCE RP2 XXBAC-BCX105D18.9 ARFIP1 BCL9P1 ZNF543
RAD54B MTFR1 OR7E11P RPL23AP24 FANK1 ANKRD42 GCM1 RNF168 BORCS7-ASMT CTD-2550O8.5 NFIA AC009133.23 FRG1GP VIP RP4-706A16.3 NDUFB1 GDPGP1 TMEM81 ARL6IP5 PROK2 DDX3P1 NAP1L1P2 ENOPH1 CCND2 ZNF767P
CLDN22 VCL GOT2 SPDYE11 ARHGAP42 RETREG3 SNIP1 CHCHD1 USP30 ZNF684 TIAM2 TRIM60P18 PAFAH1B2 MYOM2 SELENOK LSM12 CCDC126 TNPO3 EEF1A1P9 RC3H1 GAGE12J TBX5 SNX27 CNOT9 ASH2LP1
DCAF1 TSPAN19 RP11-543P15.1 CKMT1B RP11-528M18.3 F2RL1 RP11-108O10.8 AGO1 HSPA4 DCAF12 GOLGA8O RP11-762I7.5 AC255093.1 SLITRK2 TMED10P1 AUNIP RP11-20O24.4 KPNA6 IGIP RPL23AP4 SPDYE9 RPL23AP45 SREK1IP1 ZNF264 EID3

Down-regulated or lower (250):
PCDHGA12, SYN1, AC105052.1, ARRB1, NCCRP1, CTD-3138B18.4, AC141586.5, AC000095.12, F8A1, PCDHGA3, CLEC14A, MYO1D, RP11-641D5.1, TMEM184A, CRACD, TIMP2, LRRC14B, KLF2, HHIPL1, BTNL2, CYTH3, RP11-384K6.6, HECW1, GSG1L2, PCDHGB6,
CRB3, PCDHGB7, TMEM132C, LRRN4CL, BFSP1, RASIP1, FNBP1P1, GAL3ST1, NPM1P25, TRIM17, SLC25A36P1, PCDHGA11, PRR7, CDYL, CTD-2132N18.3, AC241585.1, PCDHGA4, MATN3, PDPK2P, HP, GOLGA6L7, ARHGAP25, MYO1F, TPPP, NAA60,
TBC1D3, PRKAR1B, TGFB1, ITPR3, UVSSA, KLF13, SLC16A8, PCNX2, JAKMIP3, IRS1, RPS6KA2, ADRA1A, RPL13P12, ANKRD11, RP11-98J23.2, SIMC1, RNASEH1, RP11-822E23.6, MAN2B2, STAG3, RLIMP2, ADAMTSL2, ROBO4, RP11-96C23.11, TSSK3,
ASAP2, TTC28, ZNF969P, PVRIG, PCDHGA10, CUX2, RP11-228M15.1, BMP6, ZMIZ1, CTD-2192J16.22, CYYR1, AC069368.3, S100A9, SCUBE3, RP5-850E9.3, TRERF1, LIAT1, AL109923.1, RP13-1032I1.10, DVL3, ZNF668, DOCK10, PALM2AKAP2, UBE2F-SCLY, SH3KBP1,
CNNM3, DIS3L2, DAAM2, VWF, PCDHGB2, RP11-463D19.2, SLIT3, IL17RE, RP11-242D8.3, RP11-146B14.1, POLN, CTSZ, RPS10-NUDT3, KIF1C, IGSF5, CYB5D2, RP11-262H14.11, SOX13, ELF4, SRP9P1, H3P6, SSBP3, NID2, ABC13-47488600E17.1, CNTNAP5,
RP11-717K11.2, ADARB2, GUSBP5, ANKRD16, SGPP2, ACACB, PCDHB13, TIE1, PTPRB, SKI, AC096949.1, TENM2, SHE, DMC1, ATP5MF-PTCD1, PIR, PCDHGB1, RP11-507K12.1, AC007192.4, KLC3, GNAO1, VMAC, BZW1P2, KCNA3, FEZF2,
FMN2, SPATA25, PPP1R14BP3, TCFL5, CNTNAP3P2, RP11-295K3.1, CD34, RP11-777B9.5, C1QTNF7, RPL23AP47, FBXL14, SLCO3A1, KBTBD11-OT1, NYAP2, NAPSB, ALOX12, AC255361.1, MICE, RASA4CP, GLRA1, MTCL3, PCDHGB5, BCL2L13, GGT5, SLC67A1,
ERICH1, MPRIP, RP11-903H12.5, CACNG2, DENND3, GAB2, CABP1, ALOX12P2, ABC7-42404400C24.1, PCDHGA5, CAMKK2, ESRRAP2, ICOSLG, MGLL, RP5-1022E24.6, PHF7, NUTM2B, CLIP3, SYS1-DBNDD2, EVC, CACNG7, MROH7-TTC4, CA5BP1, DOCK2, EHBP1L1,
ATF5, IGF2, LINC02210, CACNA1A, DDI2, ZNRF2P2, RGS12, TAFA5, CSF3R, SEMA3G, ARHGAP44, PCDHGA1, KCNJ9, CSMD2, HBA2, AC090094.1, C1QL1, MXRA5, RP11-449H3.3, SFRP5, GRID1, ANXA11, RP11-274B21.1, RP11-231C18.3, DESI1,
CIMIP5, MTCO1P12, ONECUT1, TACC2, ACBD6, B3GNT9, HABP4, ADAT1, RP11-206L10.2, GM2A, TICAM1, BTNL9, TOP1MT, DAP, BTBD8, ZNF804B, NCR3LG1, NXPH3, RP11-50E11.2, MICAL2, XXYLT1, FGD2, GOLGA6B, PLAAT3, RP11-727A23.1

Set: Grex Age-Related Macular Degeneration GSE115828 1
Study: GSE115828
